DNMT1 KO MOUSE GSE31626 CREEDSID GENE 1237 UP
Mus musculus (genes given as human orthologs), ChEA3 benchmark signatures

Content: genes that go up after a single transcription factor is knocked out, knocked down or overexpressed (GEO study)

Genes (224):
ADRB2, AIM2, AKAP8, AMD1, AMPD2, ARAP2, ARGLU1, ARL8A, ARPC2, ASH2L, ATG10, ATP1B3, B2M, BAZ2B, BTG1, CCND1, CCND2, CD300LF, CD33, CD81, CDK6, CDK9, CHCHD2, CHD7, CHDH,
CHST15, CIRBP, CITED2, CLEC4D, CLK1, CNN3, COL19A1, COX7A2L, CPA3, CPSF4, CTSL, CTSS, DAB2IP, DDIT4, DDX5, DDX50, DDX6, DHRS3, DHX9, DNAJC7, DUSP6, EBAG9, EEF1A1, EEF1B2, EEF2,
EID1, EIF4A2, EIF5, ELF4, ELK3, EMID1, EPHA7, ERO1A, EXOC6, F13A1, FBP1, FBXO22, FLT3, FN1, FNBP4, FPR2, FTH1, FURIN, FUS, FYB1, GDI1, GDPD3, GLUL, GSN, GSR,
H1-0, H3-3B, HES6, HHEX, HIGD1C, HMGB3, HMGXB4, HNRNPH1, HNRNPK, HNRNPUL1, ID2, IER3, IFITM2, IFNGR1, IFT38, IFT57, IL12A, IL16, IL17RA, IL7R, INTS6L, IRF1, ITCH, ITGA4, ITM2B,
KDM3B, KIFAP3, KLF10, KLHL24, LBR, LCN2, LENG8, LIMD2, LITAF, LTF, LYN, LYST, MARCKSL1, MAST3, MCCC1, MCL1, MCM3AP, MEF2C, MIDN, MMP9, MPEG1, MT2A, MYCN, NCF2, NEK9,
NFIL3, NFKBIA, NLGN2, NNT, PABPN1, PAIP2, PDK1, PENK, PICALM, PINK1, PISD, PKM, PLP2, PMAIP1, PNPLA7, PRDX2, PRICKLE3, PRPF39, PTPRC, PXN, RACK1, RALY, RAMP1, RAPGEF3, RBM3,
RBM7, RBMS1, RCN1, RETREG1, RIPOR2, RNF130, RNF149, RNF38, RNF44, RNPS1, RPL13A, RPL22L1, RPL39, RPL4, RPL5, RPLP1, RPS10, RPS13, RPS14, RPS15A, RPS20, RPS23, RPS24, RPS27A, RPS9,
RUNX2, S100A6, SAMSN1, SAT1, SATB1, SELENOP, SEMA4D, SERINC3, SETD6, SGK1, SGK3, SINHCAF, SLC15A2, SLC2A9, SLC38A2, SLC44A2, SMIM14, SNHG8, SNORD47, SPINT2, SQSTM1, SRSF6, ST8SIA4, STK17B, SUMF1,
TCF4, TMEM161A, TMEM243, TMEM63A, TMPRSS3, TOMM20, TPT1, TRIM59, TRIP6, TRPS1, TSC22D4, TXNIP, UBALD2, UBC, VPS4B, WASF2, XIST, YPEL5, YWHAZ, ZCCHC7, ZFAND5, ZFP36, ZFP36L2, ZMYND11
